Gene set: ACAA2
Species: Homo sapiens
Database: Enrichr library LINCS L1000 CRISPR KO Consensus Sigs
Set type: genes differentially expressed after knockdown, knockout, mutation or overexpression of the named gene
Resource: https://maayanlab.cloud/sigcom-lincs/#/Download

Up-regulated or higher (242):
ABHD10, ADD3, ADH5, AHNAK2, AK5, ALDH1A3, ANPEP, AP1S1, ARHGAP32, ARL3, ARL6IP5, ASAP2, ASRGL1, ATP1A1, ATP6V1B1, BAALC, BAMBI, BBOX1, BHLHE41, BID, BPHL, CA12, CA2, CALD1, CALML5,
CBR3, CCNE2, CD14, CD200, CD58, CD59, CHL1, CHST1, CIAO3, CLC, CLCA4, CLDN10, CLDN8, CLEC11A, CNIH3, CNIH4, CNPY3, COG2, COL9A3, CRISP3, CSF1R, CSTA, CUEDC2, CYFIP1, DCPS,
DEFB1, DEGS1, DGKZ, DHRS3, DHTKD1, DLD, DOK5, DSP, DZIP1, EHF, EMX2, EVI2A, EYA2, F2R, F2RL1, FAM171A1, FLOT2, FOXC1, FOXD1, FZD6, GABRP, GALNT14, GAS1, GNAS, GRAMD1C,
GUCY1B1, GUK1, GYPC, HIGD2A, HOXB2, HOXB7, HOXC6, HPF1, HS3ST3A1, IARS2, IDH2, IFITM2, IFITM3, IFT46, IGBP1, IGSF3, IMPDH2, ITGA4, ITGB3, ITPKB, IVNS1ABP, KCNJ2, KCTD12, KHDRBS3, KIF20A,
KLK10, KLK5, KLK6, KLK7, KLK8, KRT10, KRT14, KRT15, KRT23, KRT5, LAGE3, LAPTM4B, LCN2, LIPA, LMO2, LOX, LOXL2, LRRC1, LYPD1, MAGEA12, MAGEA3, MAGEA6, MAGEB2, MEIS1, MEIS2,
MFAP3L, MGMT, MMP9, MREG, MRPS2, MSRB1, MTDH, MUC16, MUC4, NCK1, NFKBIE, NME5, NPM1, NPTX2, NQO1, NRGN, NRN1, NSDHL, NVL, OXA1L, OXR1, P4HA1, PADI2, PAEP, PALMD,
PCNA, PDP1, PDZD2, PERP, PFN2, PI3, PLCB1, PLEKHA1, PLEKHS1, PLIN3, PPP3CA, PRDX2, PRKD1, PROM1, PRRG1, PRSS12, PRUNE2, PTX3, PUDP, PUF60, RAB40B, RAB4A, RAD9A, RARRES1, RCAN1,
RCN2, RGCC, RGS1, RGS2, RGS4, RMDN1, RNF130, RPA3, RPL10, RPS5, RPS9, S100A7, S100A8, S100A9, SCG5, SCGB2A1, SELENOW, SERPINA3, SERPINA5, SGCB, SHROOM2, SIRT5, SLC22A4, SLC25A6, SLC26A2,
SLC38A2, SLC44A4, SLC6A8, SMARCD3, SMC1A, SNCA, SOSTDC1, SPA17, SPARC, SPATS2, ST6GAL1, STK10, TARBP1, TCN1, TFAP2C, TLE1, TMEM168, TMEM231, TMEM45A, TMPRSS3, TMX4, TNFAIP3, TPM2, TPM4, TRAM1,
TRIM29, TSPAN5, TUBA1A, TYRP1, UEVLD, VCAM1, VNN1, WASHC4, WFDC2, WIPI1, WNT5A, WWTR1, XPO7, YPEL5, ZNF185, ZNF365, ZNF91

Down-regulated or lower (244):
FBP1, PGC, SORD, AGR2, RAP1GAP2, DNAJC12, CLPX, NPY1R, LAMP1, SFTPD, APOA1, TGFBI, HK2, DROSHA, MT1HL1, CACNA2D2, SFTPB, GPRC5A, GRK5, UPP1, ETS1, IL6, FBLN1, ANOS1, SFTPC,
PDE8B, JARID2, GALNT3, SUPV3L1, THBS4, CD55, TPSB2, DYNC1LI2, RASIP1, MICAL2, RGS5, DPYSL3, ABAT, EPB41L3, PPP1R3C, GPX2, TSPAN13, ELN, FRS2, SFTPA2, AGT, MT1M, CFD, AGTR1, TG,
EZR, ISG20, EIF5B, LAMA5, SLC7A8, ARG2, SULT1C2, HEXIM1, PDZRN4, ALDH2, IRS2, CDH17, IL33R, PDIA4, ANK2, PLA2G2A, MT1X, BAG3, SLC16A1, MYH11, RASL12, GCNT3, KRT18, POLG2, NECTIN2,
VEGFA, LMO3, SERPINB9, MX1, RBM47, MAOA, GLS, SPINT2, MX2, GGT1, HSPB8, ADGRF5, HSD17B6, CTSH, SMAP1, CDKN1A, TRIM36, MT1E, CRISPLD2, ZDHHC11, ACKR1, TXNDC9, MFAP4, BMP7, KCNAB1,
NDNF, CTSE, AEBP1, CDH1, GALNT10, RNASE1, XYLT1, TNXB, NEFH, ZBTB35, AKR1B10, IFI6, IGF1, IRF8, EIF1AY, PCSK5, CPE, PRPF4, PID1, FZD5, CTH, TPD52, NTRK2, CXCL14, AQP1,
PLIN2, PTGS2, TBX3, SPINK1, DDX3Y, IGFBP4, CASP10, TFF3, ACP5, KCNJ16, PELI1, MT1F, PARM1, TUBB2B, DNAJA3, NFATC3, CHRDL1, GGTLC1, NOVA1, MT1G, GSTT1, GJA1, LGALS3BP, PTGER4, CYP1B1,
CALB1, CADM1, LPCAT1, PELO, SOCS1, CXCL13, CYP4B1, ASPN, HPGD, DUSP5, GLA, CHGB, BMP2, RHOBTB3, CEBPA, TMEM176A, CH25H, TGFB2, RNF128, SLCO1B3, PCP4, APLNR, PLPP3, TMEM41B, ADI1,
ACTC1, C4BPA, CCNB1, IL13RA2, MT1H, AKR1C1, COMP, SLC22A3, COL14A1, DIPK1A, CES1, CD38, FBLN2, EDNRB, FRZB, NKX2-1, ZNF589, CRABP1, CPA3, GSPT2, TM4SF4, GSE1, CEACAM6, SLC7A5, USP9Y,
SLC7A1, TMEM176B, OGN, MBIP, EGFL6, THBD, ZNF532, LGR5, KDM5D, TPSAB1, TM4SF1, VEGFD, KBTBD11, DUOX2, RPS4Y1, DIO1, MALL, ABCC1, F3, PCDH17, FMOD, APLP2, DCLK1, ACKR3, PCDH9,
TGFBR3, TSPAN8, MTCL1, AZGP1, PTPRN2, AMIGO2, CLEC3B, CTSL, GAB2, P3H2, GPX3, CFB, PON3, GRIA2, BEX1, TGM2, LIPG, NEDD9, ASL
